BRD-K42021584_-666_A375_6.0_h_10.0_um
Homo sapiens, Harmonizome dataset LINCS L1000 CMAP Signatures of Differentially Expressed Genes for Small Molecules

Set type: small molecule perturbation
Association: gene-small molecule associations by differential expression of gene following small molecule perturbation
Measurement: gene expression by L1000 assay

Increased expression (25):
AKR1C1, AKR1C2, ALDH3A2, CD24, CDC42, CPA3, CXCL14, DACH1, DNAJC12, FXYD3, HBB, KLF4, MAOA, MAP7, MGLL, MTSS1, NFATC3, PCSK1, PLPP3, S100A14, S100A2, SCGB2A1, SCGB2A2, SERPINB5, YWHAE

Decreased expression (9):
- 1060P11.3
- ANPEP (alanyl aminopeptidase, membrane)
- BST2 (bone marrow stromal cell antigen 2)
- EIF5A (eukaryotic translation initiation factor 5A)
- FGFR2 (fibroblast growth factor receptor 2)
- HLA-DQA1 (major histocompatibility complex, class II, DQ alpha 1)
- MDK (midkine)
- MEIS2 (Meis homeobox 2)
- RGS1 (regulator of G protein signaling 1)
